CPC012 PC3 6H-BRD-K01614657-10.0
Homo sapiens, Enrichr library LINCS L1000 Chem Pert

Set type: genes differentially expressed after treatment with a drug or compound
Resource: https://clue.io/

Up-regulated or higher (52):
ADH5, AK2, ANP32A, AP2S1, APOC4, APOE, AQP1, ASAP2, ASGR2, ATP11A, ATP2B1, ATXN10, ATXN2L, AURKA, B9D2, BMAL1, C5, CA14, CARMIL1, CCL25, CDH3, CDHR1, CEP72, CEP83, CLDN7,
CLN5, DBH, DCAF11, DYNC2LI1, EMC7, ERLIN1, FAM149B1, GDI2, GRID2, HSD17B11, KIF5C, LRPAP1, MFNG, MNAT1, NOS3, OR2B2, PAX8, PHKB, POLE2, PTK2B, RBM15B, RPA2, SNCA, SYK, TAF4,
UBE2C, UTP25

Down-regulated or lower (38):
ASGR1 ULK2 CCL8 PNOC ZSCAN2 ITGB4 MRM2 HRH4 CTSE IFRD1 CNOT7 E2F1 ANKRD2 OXCT1 RECK AGRN KATNA1 ATN1 MELK BIN3-IT1 AHCYL2 DDR1 DCAF6 DSN1 KCNK15
FN1 ADAP1 ARF4 MAPKAPK2 IMPG1 EML3 ACAA2 DENR ETF1 DKFZP434A062 PHGDH MAP4K5 NUS1P3
